Organism: Homo sapiens
Source: Enrichr library LINCS L1000 Chem Pert Consensus Sigs
Set type: genes differentially expressed after treatment with a drug or compound
Resource: https://maayanlab.cloud/sigcom-lincs/#/Download

Up-regulated or higher (248):
AAMDC, ABAT, ABCD3, ACOT7, ADCY9, ADD3, ADIRF, ADRB2, AGT, AKAP12, AKR1B1, AKR1B10, ALDOB, ALDOC, ANOS1, AOX1, ARHGAP29, ARHGEF18, ARHGEF3, ARL3, ARL6IP5, ASRGL1, ATG3, ATP1B1, ATP6V1D,
BAMBI, BLVRA, BNIP3L, CALD1, CAMK2N1, CAP1, CCND3, CCNG2, CD55, CDK5, CDKN1C, CEACAM1, CETN2, CFD, CGRRF1, CHSY1, CITED2, CLDND1, CMC2, COG5, CORO1A, CPS1, CREG1, CTR9, CX3CR1,
CYB5R1, CYFIP2, DCTN3, DGKA, DHRS2, DNAJB1, DNAJC6, DPYSL2, DSTN, DYRK3, EAF2, EDNRB, EFHD1, EIF5A, ELP1, ENAH, EPB41L2, EZR, F2RL1, FABP1, FADS3, FAM117A, FBLN5, FCGBP, FKBP1B,
FNBP1L, FOXO4, FYB1, GCH1, GDE1, GLRX, GM2A, GMCL1, GNAI2, GOLGA7, GPD1L, GPN3, GPR137B, GPX3, GRK5, GSTA1, GSTA4, HECA, HGF, HIBCH, HLTF, HMGCS1, HSDL2, HSPA1A, HSPA2,
IDH1, IDI1, IFI6, IFIT1, IFNGR1, IFT52, IFT57, IGFBP5, IL11RA, IL33, INSIG1, IQGAP2, ITM2A, ITM2C, JARID2, JPT1, KATNA1, L1CAM, LBH, LGALS1, LGR4, LIPA, LTA4H, LXN, MAF,
MAGEB2, MAPKAPK2, MGST3, MID1, MLF1, MMD, MPC1, MSMO1, MT1X, MXRA7, MYH10, NCAM1, NFIL3, NHERF1, NME7, NOSIP, NPC1, NQO2, OAT, OLFM4, OPN3, ORMDL2, OSBPL8, PALLD, PBXIP1,
PCMT1, PCSK1N, PCYOX1L, PDE6D, PEG10, PEG3, PEX3, PLA2G15, PLA2G2A, PLAT, PLIN2, PNMA2, POLB, POLG2, POP5, PPP1R16B, PPP3CA, PRKAR2B, PRKCA, PRKCB, PRKCZ, PRSS3, PTGDS, PTGER4, PTPN1,
RAB11FIP1, RAB29, RAD9A, RAP1GAP, RAP2A, RBKS, RECK, REEP1, RGS10, RIMS3, RNASET2, RNF167, ROGDI, RPS6KA1, SCPEP1, SEMA4D, SERPINB9, SERPINE2, SERPINI1, SGCE, SGK1, SHOC2, SIX1, SKAP2, SLC15A2,
SLC1A1, SLC24A3, SLC25A44, SLC30A1, SLC9A6, SOBP, SOX11, SPINK2, SRGN, SRPX, SST, ST3GAL5, STAT1, STK17A, STN1, STX1A, STX7, STXBP1, TBPL1, TEX2, TIAM1, TIPARP, TKTL1, TLE4, TM7SF2,
TMEM50A, TMSB15A, TNC, TNFSF10, TPST2, TRAK2, TRAPPC4, TRIB2, TSNAX, TSPAN13, TUBA1A, TUBA4A, TUBB2A, TUBB2B, TUBB4A, UBE2N, UCP2, VAMP1, WDR47, WFS1, WIPI1, WWTR1, ZNF277

Down-regulated or lower (246):
COL3A1, CTSO, PHLDA3, DUSP2, MCM5, FPGS, CCL2, HACD1, ZBTB20, MDK, KLK11, LRRC41, SERPINH1, GABPB1, U2AF2, SINHCAF, COL1A2, TP53, CHD1L, IDO1, SERPING1, IRAK1, SPRR1B, MEIS2, FST,
HDGF, RBM3, ANXA4, MUC5B, KRT14, ANP32B, DKK1, NFKBIA, PPIF, SPR, RBMX, BCLAF1, EREG, CDK2AP1, PERP, GSTT1, EPCAM, POGK, MSRA, HGSNAT, KIF4A, PPIB, ALDH5A1, KDM5D, LPL,
PGLS, TNFAIP6, CYP24A1, CDKN2A, OGFOD3, PLAUR, ZNF512B, KRT5, STAT5A, SHMT2, STC2, MRPS35, TIMM13, ATF5, REPIN1, COL5A2, ZWINT, CTSK, MUC16, HOXB2, NPEPL1, CYB5R2, EIF1AY, ADGRA3, PTX3,
SENP6, GRWD1, TSKU, CHI3L1, SF3A2, METTL1, NMI, KHNYN, GTSE1, CXCL8, FOSL1, ENOSF1, AVEN, PLK1, SMYD2, YBX3, HOXB6, NFKB1, PDGFC, BHLHE40, GSAP, GAS2, YWHAE, KRT6A, ARHGEF5,
VTCN1, CLN6, PDE4A, TRIM29, LRRC15, DUSP3, PFKL, S100A2, COL6A2, OBSL1, DPP3, ALDH3A1, BCAT1, FASN, CHEK1, DENND1A, SCRN1, KLK10, ELANE, MXRA5, ABCC4, AKAP8, TLK1, ITGB5, FOXM1,
GSTO1, TNIP2, BEX1, SUMO3, SULF1, COL6A1, NRIP1, PTBP1, CYREN, VPS72, NBN, P4HTM, ARAF, SLC7A1, DRAM1, LAD1, CBS, RPL10, GPNMB, FKBP11, AUTS2, SPRY2, GALNT7, ING3, TWIST1,
LMNB2, JADE2, NSD2, RTP4, PRC1, TYMS, SLC7A11, ANKRD10, GBE1, HMGB1, UBE2C, MCCC2, HMGB2, SLPI, EMP3, AQP9, ATP13A3, NAXD, FNDC3B, TCERG1, SCMH1, AURKA, HOXB7, MET, ATF3,
PSTPIP2, ADI1, HDDC2, SPRR1A, LTF, FBXW4, ASPSCR1, THBS4, COMT, GATAD1, DLC1, STEAP3, MCM2, RPS4Y1, PAX6, MAFF, ECPAS, ICA1, ZNF282, TPSB2, DCTD, PLXNB2, TMEM87A, PMF1, VEGFA,
TGFB1I1, TRAF1, SUV39H1, CCNB2, FAM193A, CUL4A, STAT6, RCN1, ZBED1, RAB13, APOBEC3B, SORBS2, POSTN, CASD1, NME4, CCND1, SPAG7, AZU1, MCTP1, RAD23B, SORBS3, TRIB3, SLC35F2, PDGFA, WDR13,
CEBPD, DKC1, ATF1, ST7, MMP9, NUP62, S100A7, XBP1, RCC1L, USP22, UFC1, TMPRSS4, GLUL, PLBD1, PARVB, KEAP1, SPRR3, TPBG, ELF4, SREK1, NSMAF

Gene set: Scriptaid
